# PFKFB3

Organism: Homo sapiens
Source: Enrichr library LINCS L1000 CRISPR KO Consensus Sigs
Set type: genes differentially expressed after knockdown, knockout, mutation or overexpression of the named gene
Resource: https://maayanlab.cloud/sigcom-lincs/#/Download

Up-regulated or higher (241):
ABAT ABCA1 ABLIM1 ADAM12 ADAMTS5 AEBP1 AIM2 AK1 AKAP12 AKR1B1 AKR1C1 AKR1C2 AKR1C3 ALB ALDH1A1 ANK2 AOX1 AP1S2 APBB2 ARHGEF2 ARMCX1 ASAP2 ASNS ATF3 ATF4
BAG3 BAMBI BBX BCAT1 BEX1 BEX4 BHMT2 C2CD5 CACNA1A CALB1 CAPRIN2 CCL20 CCNL1 CDH2 CDKN1A CEBPG CEMIP CFB CHAC1 CHIC2 CHST2 COL11A1 COL16A1 COL9A2 CREB1
CRISPLD2 CRYAB CTSL CX3CR1 CXCL12 CXCL2 CXCL8 DACT1 DAPK1 DCN DDIT3 DDIT4 DHRS2 DKK1 DLC1 DNAJB1 DNAJB2 DRAP1 DSG2 DUSP6 ECM2 EGR1 EXT1 F3 FADS3
FAP FGF1 FMO1 FOSB FOSL1 FTH1 FUT8 FXR1 FYN G0S2 GADD45A GAS7 GCH1 GLDC GLS GOT1 GPC3 GPR137B GPX2 HDAC9 HMOX1 HSPA1A HSPA2 HSPA6 HSPB1
HSPH1 ICAM2 IFI27 IFIT5 IFRD1 IFRD2 IL1A IL32 IL6 INHBA INHBE ITGAM ITPR3 JMJD6 JUNB KDM6B KIF1A KLF2 KLF4 KLF6 KLF9 KLHL41 KRAS KRT14 KRT7
LARP6 LOX LOXL2 LRRC15 LY96 MAFF MAL MAPK6 MARCKS MBNL2 MBP MFAP2 MFAP3L MFAP5 MME MVP MX1 MX2 MYBPC1 NAB1 NFIL3 NOX4 NR1D2 OLFML2A OSBPL9
P4HA2 PAH PCSK1N PDE4DIP PDGFRL PEG10 PENK PHLDA1 PIEZO2 PIK3C3 PIK3CD PLBD1 PLLP PLS3 PLXNC1 PNMA2 POSTN PPIF PPP1R15A PPP1R3C PROM1 PTN PTX3 PXDC1 RBP4
RCAN1 RGS4 RHOBTB1 RIPOR2 RNF128 ROBO1 RRAGD RUNX1 SCG5 SEMA5A SERPINB2 SFRP4 SGCE SGK1 SLC38A1 SLC39A14 SLC67A1 SLC7A1 SNAI2 SNX7 SOCS2 SPATA20 SPRY2 STC2 STK10
STK39 SULT1C2 SUPV3L1 SYNE1 SYT11 TCTA TES TF TFPI2 THBS2 THBS4 TIMM9 TIMP2 TIPARP TMEM176A TMEM176B TNFAIP3 TNFAIP6 TNFRSF10B TNFRSF11B TNIP1 TNNC1 TOX TRIB3 TRIM22
TSPYL5 TUBB2B TWIST1 TXNDC9 UCHL1 UPP1 VAT1 VEGFC VNN2 YTHDF1 ZC3H12A ZFAND5 ZIC1 ZNF423 ZNF91 ZSCAN18

Down-regulated or lower (246):
A2M, ACAD8, ACTG2, ACYP2, ADIRF, AGR2, AIDA, AKAP7, ALOX5, ALOX5AP, AMIGO2, ANXA6, AOC3, AQP3, ASF1B, ATP1B3, BCL11A, C7, CACNB2, CALD1, CALML4, CARTPT, CASP7, CCL21, CCND2,
CD9, CDC42EP4, CEACAM5, CEACAM6, CELSR1, CENPU, CETN2, CFD, CHPT1, CHST1, CKB, CLCA1, CLU, CNR1, COL4A2, COL4A5, COL4A6, COXFA4, CPA3, CPOX, CPS1, CRIP1, CRIP2, CRKL, CRYBG1,
CST7, CTSC, CTSW, CXADR, CYTL1, DDHD2, DEFA5, DEFA6, DEFB1, DEGS1, DES, DHCR7, DHRS11, DMBT1, DNAJC12, DNASE1L3, DPY19L1, DPYSL3, DSTN, DYNLT3, E2F2, EGLN3, EHF, EPHB2, EPPK1,
ESR1, FABP1, FASN, FGFR2, FLNA, FOXA1, FOXF1, GABRE, GANAB, GATA2, GGCT, GPM6A, GRB14, GREB1, GRHL2, HADH, HDHD5, HGF, HINT1, HMGB3, HMGN5, HOPX, HOXB13, HOXB6, HSD11B1,
ICMT, IFITM1, IGFBP2, IGFBP5, ITGA7, JCHAIN, KCND3, KIF20A, KLHL23, KLK2, KLK3, KRT20, LAMA5, LEF1, LMNB1, LMOD1, LRIG1, LSM5, MAOA, MAP2K6, MAP3K5, MAP7, MEIS1, MEX3D, MGP,
MGST3, MMP12, MMP7, MPO, MPZL2, MRTFB, MS4A3, MSX1, MUC2, MYH11, NCAPD3, NDUFB6, NELL2, NFIB, NME4, NOX1, NPTX1, NPTXR, NPY1R, NR2F1, NR2F2, NR5A2, NRGN, NTS, NUP85,
NUSAP1, OIP5, OLFM1, OLFM4, ORC1, PBX1, PCLAF, PCNA, PDE2A, PDLIM3, PLA2G12A, PLA2G2A, PLK1, PLTP, PMEPA1, PMP22, PPA2, PPP3CA, PRDX2, PRKAG2, PRKCB, RAB25, RAB4A, RAMP1, RARRES1,
RDH11, REG3A, RFC5, RNF43, RPS26, RPS6KA5, RRM2, SCGB1D2, SCGB2A1, SCGB2A2, SCNN1A, SFTPA2, SFTPB, SFTPC, SH3BGRL, SHC1, SI, SLC12A2, SLC24A3, SLC25A5, SLC26A3, SLC39A6, SLC44A4, SLC6A8, SLPI,
SORD, SORL1, SPARCL1, SPC25, SPDEF, SPON1, SPTSSA, SRD5A1, SRGN, SRP72, SSR3, SSR4, ST6GAL1, ST6GALNAC5, STAR, STOM, SUB1, SYNE2, TACC1, TBL1XR1, TBX3, TCIM, TDP1, TFDP1, TFF1,
TFF3, TGM2, THYN1, TIMELESS, TMEM158, TMPRSS2, TNC, TPSAB1, TPSB2, TSPAN13, TST, TUBGCP5, TYMS, UBE2C, UGT2B17, VSNL1, WASHC4, WFDC1, XK, ZNF185, ZW10
